# AB-05-FB25_0.1uM

Organism: Homo sapiens
Source: Harmonizome dataset NIBR DRUG-seq U2OS MoA Box Gene Expression Profiles
Set type: drug perturbation
Association: gene-drug perturbation associations by differential expression of gene following drug perturbation
Measurement: gene expression by RNA-seq

Dose=0.1uM, Pirenzepine, Muscarinic M1 Antagonists targeting CHRM1 (Novartis, 4848)

Increased expression (43):
- RPS14 (ribosomal protein S14)
- RPS27 (ribosomal protein S27)
- NDUFA9 (NADH:ubiquinone oxidoreductase subunit A9)
- FAU (FAU ubiquitin like and ribosomal protein S30 fusion)
- S100A2 (S100 calcium binding protein A2)
- RPL37A (ribosomal protein L37a)
- RPL38 (ribosomal protein L38)
- RPS29 (ribosomal protein S29)
- RPLP2 (ribosomal protein lateral stalk subunit P2)
- RPLP1 (ribosomal protein lateral stalk subunit P1)
- RPL35A (ribosomal protein L35a)
- MLF2 (myeloid leukemia factor 2)
- C19orf33 (chromosome 19 open reading frame 33)
- ROMO1 (reactive oxygen species modulator 1)
- S100A6 (S100 calcium binding protein A6)
- COX8A (cytochrome c oxidase subunit 8A)
- MT1E (metallothionein 1E)
- NDUFA11 (NADH:ubiquinone oxidoreductase subunit A11)
- RPL31 (ribosomal protein L31)
- UQCR10 (ubiquinol-cytochrome c reductase, complex III subunit X)
- DDIT4 (DNA damage inducible transcript 4)
- RPL18A (ribosomal protein L18a)
- ATOX1 (antioxidant 1 copper chaperone)
- NDUFB10 (NADH:ubiquinone oxidoreductase subunit B10)
- RPS19 (ribosomal protein S19)
- RPS13 (ribosomal protein S13)
- TMEM258 (transmembrane protein 258)
- MYL12B (myosin light chain 12B)
- RPS7 (ribosomal protein S7)
- BLVRB (biliverdin reductase B)
- FGF13 (fibroblast growth factor 13)
- SPANXB1 (SPANX family member B1)
- RPS21 (ribosomal protein S21)
- UQCR11 (ubiquinol-cytochrome c reductase, complex III subunit XI)
- UBC (ubiquitin C)
- COX6B1 (cytochrome c oxidase subunit 6B1)
- PABPC1 (poly(A) binding protein cytoplasmic 1)
- PHPT1 (phosphohistidine phosphatase 1)
- RPL19 (ribosomal protein L19)
- MRPL14 (mitochondrial ribosomal protein L14)
- SELENOW (selenoprotein W)
- MRPL33 (mitochondrial ribosomal protein L33)
- RPL18 (ribosomal protein L18)

Decreased expression (14):
RPL11, MYL6, NFKBIA, PRRC2B, TBC1D25, DDB2, PPM1G, PKM, MCM3, DHRS2, CMTM3, MEPCE, BCAP31, MAP3K3

Link: https://pubchem.ncbi.nlm.nih.gov/compound/4848
